Organism: Homo sapiens
Source: Harmonizome dataset DeepCoverMOA Drug Mechanisms of Action
Set type: drug perturbation
Association: gene-small molecule associations by differential expression of gene following small molecule perturbation
Measurement: protein expression by mass spectrometry

High expression (99):
APOB BDP1 NDFIP1 COL11A1 SLC16A6 LAPTM4A TMEM59 ITM2B ITM2C APLP2 AREG TNFSF9 TMEM248 NDFIP2 GINM1 SPINT2 TNFRSF10D MAP1LC3B2 LRP10 APOE HAS3 F2RL1 NCOA4 DHRS2 RNF130
NBR1 APP SERPINE1 TNFRSF1A MFAP3L TNFRSF21 LDLR CLDND1 GJB3 OSMR TMEM200A IFNGR1 UGCG SLC38A2 RNF149 SDC4 PLEKHB2 TNFRSF10B MFAP3 TAX1BP1 PSAP FGFR1 JAG1 B4GALT5 TACSTD2
SERPINB8 JAK3 HGFAC HMGCS1 SCD SQSTM1 FOSB IDI1 TNFRSF12A NRP1 EREG SERINC1 HMGCR SLC20A1 TMEM185B MFGE8 INPP5J GRN CTSB TNKS2 SDCBP SQLE NR4A2 SERINC3 TSPAN3
IL10RB FAT1 CALCOCO2 PLAUR LAMC2 IL6ST KCNN4 ACVR1B CTSL CRIM1 RHOB RNF13 LRIG3 UNC5B PCSK9 FAM20C SGMS2 PPP1R15A MPZL2 FGFBP1 NDRG1 SLC6A17 PTPRS MSMO1

Low expression (98):
- GREB1 (growth regulating estrogen receptor binding 1)
- EPN3 (epsin 3)
- TTLL4 (tubulin tyrosine ligase like 4)
- NEIL3 (nei like DNA glycosylase 3)
- NTHL1 (nth like DNA glycosylase 1)
- ERVK3-1 (endogenous retrovirus group K3 member 1)
- RARG (retinoic acid receptor gamma)
- ZNF286B (zinc finger protein 286B (pseudogene))
- C7 (complement C7)
- MUTYH (mutY DNA glycosylase)
- ZMYND19 (zinc finger MYND-type containing 19)
- CCDC85B (coiled-coil domain containing 85B)
- CILP2 (cartilage intermediate layer protein 2)
- RFLNB (refilin B)
- RHOBTB3 (Rho related BTB domain containing 3)
- GATA2 (GATA binding protein 2)
- SOX4 (SRY-box transcription factor 4)
- NAPEPLD (N-acyl phosphatidylethanolamine phospholipase D)
- GSTM4 (glutathione S-transferase mu 4)
- EXO1 (exonuclease 1)
- COA4 (cytochrome c oxidase assembly factor 4 homolog)
- SPRTN (SprT-like N-terminal domain)
- BTBD8 (BTB domain containing 8)
- TBC1D32 (TBC1 domain family member 32)
- DNA2 (DNA replication helicase/nuclease 2)
- ID1 (inhibitor of DNA binding 1)
- SMARCD3 (SWI/SNF related BAF chromatin remodeling complex subunit D3)
- BRIP1 (BRCA1 interacting DNA helicase 1)
- HPSE (heparanase)
- ZNF320 (zinc finger protein 320)
- MKLN1 (muskelin 1)
- SYTL3 (synaptotagmin like 3)
- TCF12 (transcription factor 12)
- DEPDC7 (DEP domain containing 7)
- CISD3 (CDGSH iron sulfur domain 3)
- GGA2 (golgi associated, gamma adaptin ear containing, ARF binding protein 2)
- TMEM131L (transmembrane 131 like)
- EIF2AK1 (eukaryotic translation initiation factor 2 alpha kinase 1)
- ZSWIM6 (zinc finger SWIM-type containing 6)
- PRUNE2 (prune homolog 2 with BCH domain)
- IER5L (immediate early response 5 like)
- SET (SET nuclear proto-oncogene)
- PHLDB2 (pleckstrin homology like domain family B member 2)
- DIRAS1 (DIRAS family GTPase 1)
- PPP2R3A (protein phosphatase 2 regulatory subunit B''alpha)
- PCLAF (PCNA clamp associated factor)
- SYN2 (synapsin II)
- PLEKHG1 (pleckstrin homology and RhoGEF domain containing G1)
- ZNF28 (zinc finger protein 28)
- DDX12P (DEAD/H-box helicase 12, pseudogene)
- KIF18A (kinesin family member 18A)
- FPGS (folylpolyglutamate synthase)
- CIAO3 (cytosolic iron-sulfur assembly component 3)
- NFE2L3 (NFE2 like bZIP transcription factor 3)
- NOVA2 (NOVA alternative splicing regulator 2)
- PPAT (phosphoribosyl pyrophosphate amidotransferase)
- CC2D2A (coiled-coil and C2 domain containing 2A)
- RAB11FIP1 (RAB11 family interacting protein 1)
- ODC1 (ornithine decarboxylase 1)
- SEMA6B (semaphorin 6B)
- TPD52L1 (TPD52 like 1)
- TNS3 (tensin 3)
- DHFR (dihydrofolate reductase)
- GRTP1 (growth hormone regulated TBC protein 1)
- TP73 (tumor protein p73)
- ODAD2 (outer dynein arm docking complex subunit 2)
- WWC3 (WWC family member 3)
- ARHGEF39 (Rho guanine nucleotide exchange factor 39)
- MYPOP (Myb related transcription factor, partner of profilin)
- PRIM2 (DNA primase subunit 2)
- MMACHC (metabolism of cobalamin associated C)
- PRDM4 (PR/SET domain 4)
- SLBP (stem-loop histone mRNA binding protein)
- LSM5 (LSM5 homolog, U6 small nuclear RNA and mRNA degradation associated)
- TCF3 (transcription factor 3)
- UROS (uroporphyrinogen III synthase)
- ATAD2 (ATPase family AAA domain containing 2)
- CDC20 (cell division cycle 20)
- HLTF (helicase like transcription factor)
- E2F2 (E2F transcription factor 2)
- KIF18B (kinesin family member 18B)
- DENND5B (DENN domain containing 5B)
- SELENOW (selenoprotein W)
- RAD54B (RAD54 homolog B)
- FMNL2 (formin like 2)
- PPME1 (protein phosphatase methylesterase 1)
- COBLL1 (cordon-bleu WH2 repeat protein like 1)
- TPM2 (tropomyosin 2)
- POLD1 (DNA polymerase delta 1, catalytic subunit)
- PPFIBP1 (PPFIB scaffold protein 1)
- RAP1GAP (RAP1 GTPase activating protein)
- IPMK (inositol polyphosphate multikinase)
- INPP4B (inositol polyphosphate-4-phosphatase type II B)
- RRM2 (ribonucleotide reductase regulatory subunit M2)
- CPVL (carboxypeptidase vitellogenic like)
- ACBD6 (acyl-CoA binding domain containing 6)
- ATP6V1F (ATPase H+ transporting V1 subunit F)
- FBXO33 (F-box protein 33)

Gene list: Berzosertib
Link: https://pubchem.ncbi.nlm.nih.gov/compound/59472121
